GSE143316 0 V 5 SOMATOSTATIN MOUSE
Mus musculus, Enrichr library RummaGEO DrugPerturbations 2025

Study: GSE143316
Set type: genes differentially expressed after treatment with a drug or compound
Resource: https://rummageo.com/

Up-regulated or higher (183):
Slc27a6, Trim47, Higd1b, Zic2, Fmod, Il2rg, Npepl1, Zic4, Hmgcs2, Ptgds, Rpl3, Gng11, Cnn3, Anxa3, Rpl27, Cdkn2b, Dynlrb2, Zic1, Gstk1, Neurod6, Rps11, Rps28, H3c13, C1qc, Limd2,
Anpep, Rplp0, Fignl2, Homer3, Asb2, Mrc2, Cib1, Cenpb, Gata2, Gjb2, Sox13, Slc52a3, Slc6a13, C1qa, Slc25a34, Rpl10a, Rps9, Rps17, Icam2, Kif19a, Rpl18, Ptpn13, Selenow, Robo4, Hmg20b,
Hgf, Nid2, Rpl13, Rhod, FTL, Atp5f1e, Rplp1, Plce1, Mfge8, Apobr, Vtn, Sod3, Rpl18a, Cdk2ap1, Cnksr3, Rpl28, Sox17, Cysltr2, Uqcr11, Rps4x, Rpl36a, Boc, Col3a1, Bag3, Heph,
Fzd2, Apoc1, Eng, Kctd15, Rps15, Rps7, Ace2, Mfap4, Carhsp1, Rps10, Rplp2, Rpl41, Syde1, Rps2, Id3, Fau, Foxc2, Ednra, Fth1, Oaz1, Igf2, Rps14, Dcxr, Rbp1, Gfap,
Zic3, S100a4, Tnfrsf1a, B4galt2, Myh6, Fabp5, Rps3a1, Bgn, Rpl9, Rpl23a, Adgre1, Rpl32, Rps27a, Acy3, Abcc4, Aif1l, Grin2c, Stard3, Rpl7, Fgfbp1, Rps20, Cd37, Kcnj8, Itga6, Igsf5,
Spi1, Itgb2, Serpinh1, Il17rd, Dbi, Nkx2-2, Serpinf1, Tcf7l1, Ccdc190, Ppic, Edn3, Des, Islr2, Cbln1, Rapgef3, Rpl31, Lsp1, Islr, Pmel, Copz2, Nlrp3, Zfp36l1, Rpl13a, Olfml1, Lims2,
Itpkb, Ephb4, Afap1l2, Stra6, Rpsa, Clec14a, Lhx2, Aldh1l1, Inpp5d, Myl9, Rpl38, Rps25, FCGR1A, Meis2, Col1a2, Clec5a, Rps16, Pltp, Rps19, Cdkn2c, Bloc1s1, Adora2b, Fabp7, S100a6, Metrn,
Aurkb, Arpc4, Pcbp4, Lamc3, Mcrs1, Apod, Rpl8, Fgfrl1

Down-regulated or lower (14):
- Aggf1 (angiogenic factor with G patch and FHA domains 1)
- Btg4 (BTG anti-proliferation factor 4)
- Cadps (Ca2+-dependent secretion activator)
- Cimip2a (ciliary microtubule inner protein 2A)
- Cntnap2 (contactin associated protein-like 2)
- Fos (Fos proto-oncogene, AP-1 transcription factor subunit)
- Irx3 (Iroquois related homeobox 3)
- Lamp3 (lysosomal-associated membrane protein 3)
- Ociad2 (OCIA domain containing 2)
- Scg2 (secretogranin II)
- Slc4a10 (solute carrier family 4, sodium bicarbonate cotransporter-like, member 10)
- Sst (somatostatin)
- Sv2c (synaptic vesicle glycoprotein 2c)
- Synj1 (synaptojanin 1)
